# CPC016 SKB 24H-sr 57227 hydrochloride-10.0

Organism: Homo sapiens
Source: Enrichr library LINCS L1000 Chem Pert
Set type: genes differentially expressed after treatment with a drug or compound
Resource: https://clue.io/

Up-regulated or higher (53):
- CHCHD7 (coiled-coil-helix-coiled-coil-helix domain containing 7)
- BBS4 (Bardet-Biedl syndrome 4)
- NFIB (nuclear factor I B)
- GULP1 (GULP PTB domain containing engulfment adaptor 1)
- RASA1 (RAS p21 protein activator 1)
- ALDOC (aldolase, fructose-bisphosphate C)
- ITGB5 (integrin subunit beta 5)
- CALM1 (calmodulin 1)
- ZNF10 (zinc finger protein 10)
- HOXA11 (homeobox A11)
- CASKIN2 (CASK interacting protein 2)
- PSEN2 (presenilin 2)
- GIT2 (GIT ArfGAP 2)
- FBLN2 (fibulin 2)
- LEPR (leptin receptor)
- HEBP1 (heme binding protein 1)
- ADAP1 (ArfGAP with dual PH domains 1)
- AHNAK (AHNAK nucleoprotein)
- ABCA6 (ATP binding cassette subfamily A member 6)
- LDLR (low density lipoprotein receptor)
- ARHGAP26 (Rho GTPase activating protein 26)
- LOC81691
- ABHD2 (abhydrolase domain containing 2, acylglycerol lipase)
- EPS8L1 (EPS8 signaling adaptor L1)
- PAPPA2 (pappalysin 2)
- BAHCC1 (BAH domain and coiled-coil containing 1)
- ABCA5 (ATP binding cassette subfamily A member 5)
- TCP11L1 (t-complex 11 like 1)
- CCDC7 (coiled-coil domain containing 7)
- BAZ2A (bromodomain adjacent to zinc finger domain 2A)
- CAND1 (cullin associated and neddylation dissociated 1)
- ADD3 (adducin 3)
- DYRK1B (dual specificity tyrosine phosphorylation regulated kinase 1B)
- GABRA4 (gamma-aminobutyric acid type A receptor subunit alpha4)
- CD86 (CD86 molecule)
- LHX1 (LIM homeobox 1)
- GPATCH1 (G-patch domain containing 1)
- ASCL3 (achaete-scute family bHLH transcription factor 3)
- HLF (HLF transcription factor, PAR bZIP family member)
- ASMTL (acetylserotonin O-methyltransferase like)
- ALPG (alkaline phosphatase, germ cell)
- CNPPD1 (cyclin Pas1/PHO80 domain containing 1)
- AP3S2 (adaptor related protein complex 3 subunit sigma 2)
- FAM20B (FAM20B glycosaminoglycan xylosylkinase)
- DTNB (dystrobrevin beta)
- PSME1 (proteasome activator subunit 1)
- NPAS1 (neuronal PAS domain protein 1)
- ADAMTS6 (ADAM metallopeptidase with thrombospondin type 1 motif 6)
- LSM14A (LSM14A mRNA processing body assembly factor)
- HLTF (helicase like transcription factor)
- PLXNB2 (plexin B2)
- DNASE1L1 (deoxyribonuclease 1 like 1)
- EED (embryonic ectoderm development)

Down-regulated or lower (53):
- PIN1 (peptidylprolyl cis/trans isomerase, NIMA-interacting 1)
- PFKL (phosphofructokinase, liver type)
- SIRT3 (sirtuin 3)
- DUSP4 (dual specificity phosphatase 4)
- GRB7 (growth factor receptor bound protein 7)
- GFPT1 (glutamine--fructose-6-phosphate transaminase 1)
- ZNHIT6 (zinc finger HIT-type containing 6)
- ZNF813 (zinc finger protein 813)
- ARRB2 (arrestin beta 2)
- COPS8 (COP9 signalosome subunit 8)
- MLN (motilin)
- DOCK6 (dedicator of cytokinesis 6)
- CALY (calcyon neuron specific vesicular protein)
- ZNF79 (zinc finger protein 79)
- CARHSP1 (calcium regulated heat stable protein 1)
- ZNF783 (zinc finger protein 783)
- PRKCI (protein kinase C iota)
- ZC3H7B (zinc finger CCCH-type containing 7B)
- CACNB2 (calcium voltage-gated channel auxiliary subunit beta 2)
- NRIP3 (nuclear receptor interacting protein 3)
- KAZN (kazrin, periplakin interacting protein)
- RAI14 (retinoic acid induced 14)
- MTCL1 (microtubule crosslinking factor 1)
- ACTG1 (actin gamma 1)
- ZWILCH (zwilch kinetochore protein)
- LRRC15 (leucine rich repeat containing 15)
- ZSWIM1 (zinc finger SWIM-type containing 1)
- C2 (complement C2)
- DYRK2 (dual specificity tyrosine phosphorylation regulated kinase 2)
- ITGA2B (integrin subunit alpha 2b)
- ELAC2 (elaC ribonuclease Z 2)
- GABRR2 (gamma-aminobutyric acid type A receptor subunit rho2)
- CLOCK (clock circadian regulator)
- TMEM156 (transmembrane protein 156)
- ZNHIT2 (zinc finger HIT-type containing 2)
- TAX1BP1 (Tax1 binding protein 1)
- CUL4A (cullin 4A)
- WASHC4 (WASH complex subunit 4)
- CAPRIN1 (cell cycle associated protein 1)
- HESX1 (HESX homeobox 1)
- ATXN10 (ataxin 10)
- NFE2L2 (NFE2 like bZIP transcription factor 2)
- NRIP2 (nuclear receptor interacting protein 2)
- ZSCAN5A (zinc finger and SCAN domain containing 5A)
- CD58 (CD58 molecule)
- CYP2A6 (cytochrome P450 family 2 subfamily A member 6)
- CHEK1 (checkpoint kinase 1)
- POLB (DNA polymerase beta)
- PRKCD (protein kinase C delta)
- UFM1 (ubiquitin fold modifier 1)
- COPS7B (COP9 signalosome subunit 7B)
- GMNN (geminin DNA replication inhibitor)
- PROM1 (prominin 1)
